Organism: Homo sapiens
Source: Enrichr library SysMyo Muscle Gene Sets
Set type: genes differentially expressed in disease samples or models against controls
Resource: http://sys-myo.rhcloud.com/

Up-regulated or higher (68):
- ABCB1 (ATP binding cassette subfamily B member 1)
- ANXA1 (annexin A1)
- CADM1 (cell adhesion molecule 1)
- CCDC184 (coiled-coil domain containing 184)
- CCN2 (cellular communication network factor 2)
- CD9 (CD9 molecule)
- CNN3 (calponin 3)
- COL3A1 (collagen type III alpha 1 chain)
- COL6A2 (collagen type VI alpha 2 chain)
- CSRP3 (cysteine and glycine rich protein 3)
- DES (desmin)
- DIO2 (iodothyronine deiodinase 2)
- DTNA (dystrobrevin alpha)
- F5 (coagulation factor V)
- FABP5 (fatty acid binding protein 5)
- FBLN1 (fibulin 1)
- FHL1 (four and a half LIM domains 1)
- FRMD3 (FERM domain containing 3)
- FST (follistatin)
- GRIA3 (glutamate ionotropic receptor AMPA type subunit 3)
- HDC (histidine decarboxylase)
- HS3ST1 (heparan sulfate-glucosamine 3-sulfotransferase 1)
- IGFBP3 (insulin like growth factor binding protein 3)
- IMPA1 (inositol monophosphatase 1)
- KCNN2 (potassium calcium-activated channel subfamily N member 2)
- LEPR (leptin receptor)
- LRTM1 (leucine rich repeat transmembrane protein 1)
- MPPED2 (metallophosphoesterase domain containing 2)
- MYH15 (myosin heavy chain 15)
- MYH3 (myosin heavy chain 3)
- MYH6 (myosin heavy chain 6)
- MYH7 (myosin heavy chain 7)
- MYH7B (myosin heavy chain 7B)
- MYL10 (myosin light chain 10)
- NDP (norrin cystine knot growth factor NDP)
- NET1 (neuroepithelial cell transforming 1)
- NRXN3 (neurexin 3)
- NTRK2 (neurotrophic receptor tyrosine kinase 2)
- PAM (peptidylglycine alpha-amidating monooxygenase)
- PATJ (PATJ crumbs cell polarity complex component)
- PDC (phosducin)
- PDLIM4 (PDZ and LIM domain 4)
- PERP (p53 apoptosis effector related to PMP22)
- PLAT (plasminogen activator, tissue type)
- POLA1 (DNA polymerase alpha 1, catalytic subunit)
- PRSS35 (serine protease 35)
- PTN (pleiotrophin)
- RAI2 (retinoic acid induced 2)
- RBP1 (retinol binding protein 1)
- RCAN1ALDH1A1
- RCAN2 (regulator of calcineurin 2)
- RETREG1 (reticulophagy regulator 1)
- RIMKLB (ribosomal modification protein rimK like family member B)
- RSPO3 (R-spondin 3)
- S100A6 (S100 calcium binding protein A6)
- SERPINI1 (serpin family I member 1)
- SGK1 (serum/glucocorticoid regulated kinase 1)
- SLC27A2 (solute carrier family 27 member 2)
- SLN (sarcolipin)
- SMS (spermine synthase)
- SRSF9 (serine and arginine rich splicing factor 9)
- ST6GALNAC5 (ST6 N-acetylgalactosaminide alpha-2,6-sialyltransferase 5)
- STK39 (serine/threonine kinase 39)
- THBS4 (thrombospondin 4)
- TNNC1 (troponin C1, slow skeletal and cardiac type)
- TPPP3 (tubulin polymerization promoting protein family member 3)
- YWHAZ (tyrosine 3-monooxygenase/tryptophan 5-monooxygenase activation protein zeta)
- ZNF385B (zinc finger protein 385B)

Gene list: MGS64 Monkey ocular muscle orbital layer v global layer PMID 15326121
Study: PMID:15326121
